Screen: Increased/decreased resistance to drug in HT-29, Remdesivir 1.67 µM
Species: Homo sapiens
Database: BioGRID ORCS
Description: A CRISPR screen was carried out to identify affected genes in the  remdesivir treated cells. The top gene hits with an FDR < 0.01 are noted. Negative beta scores indicate depleted genes and positive beta scores indicate enriched genes. Negative beta scores indicate genes whose knockout exacerbates HCQ toxicity (depleted in HCQ samples) and positive beta scores indicate genes whose knockout mitigates toxicity (enriched in HCQ samples).
Cells: HT-29 (Colonic Adenocarcinoma Cell Line)
Setup: Drug Exposure, 14 Days, Remdesivir 1.67 µM
Phenotype: response to chemicals
Library: Brunello (human) (CRISPRn, knockout, Cas9)
Format: Pool, positive and negative selection
Genes scored: 19114
Analysis: MAGeCK-MLE
Hit criterion: Score.1 (Beta Score) < 0.0 AND Score.2 (FDR) < 0.01 OR Score.1 (Beta Score) > 0.0 AND Score.2 (FDR) < 0.01
Study: Akinci E (2022)

Hits (57):
- FNTA (farnesyltransferase, CAAX box, subunit alpha): Beta Score -1.14
- DDX46 (DEAD-box helicase 46): Beta Score -1.11
- GFPT1 (glutamine--fructose-6-phosphate transaminase 1): Beta Score -1.1
- POLR2A (RNA polymerase II subunit A): Beta Score -1.08
- ADGRD1 (adhesion G protein-coupled receptor D1): Beta Score 0.352
- ZNF384 (zinc finger protein 384): Beta Score 0.353
- P2RX5 (purinergic receptor P2X 5): Beta Score 0.354
- SAT1 (spermidine/spermine N1-acetyltransferase 1): Beta Score 0.354
- CMIP (c-Maf inducing protein): Beta Score 0.355
- FHIP2B (FHF complex subunit HOOK interacting protein 2B): Beta Score 0.355
- CATSPER4 (cation channel sperm associated 4): Beta Score 0.359
- CTNNB1 (catenin beta 1): Beta Score 0.361
- LIPA (lipase A, lysosomal acid type): Beta Score 0.365
- SMARCC2 (SWI/SNF related BAF chromatin remodeling complex subunit C2): Beta Score 0.368
- ADAM9 (ADAM metallopeptidase domain 9): Beta Score 0.371
- CLK4 (CDC like kinase 4): Beta Score 0.372
- BCL9L (BCL9 like): Beta Score 0.373
- CNGA4 (cyclic nucleotide gated channel subunit alpha 4): Beta Score 0.379
- ANP32A (acidic nuclear phosphoprotein 32 family member A): Beta Score 0.381
- PHACTR1 (phosphatase and actin regulator 1): Beta Score 0.384
- DAP (death associated protein): Beta Score 0.388
- PAQR5 (progestin and adipoQ receptor family member 5): Beta Score 0.389
- LTBP1 (latent transforming growth factor beta binding protein 1): Beta Score 0.393
- PIK3R1 (phosphoinositide-3-kinase regulatory subunit 1): Beta Score 0.395
- GLIPR1L2 (GLIPR1 like 2): Beta Score 0.396
- TSC2 (TSC complex subunit 2): Beta Score 0.397
- RNF7 (ring finger protein 7): Beta Score 0.4
- ARID1A (AT-rich interaction domain 1A): Beta Score 0.401
- NUDT5 (nudix hydrolase 5): Beta Score 0.402
- LYPD6B (LY6/PLAUR domain containing 6B): Beta Score 0.402
- OR2A25 (olfactory receptor family 2 subfamily A member 25): Beta Score 0.404
- NPTX2 (neuronal pentraxin 2): Beta Score 0.405
- AMOTL2 (angiomotin like 2): Beta Score 0.406
- CREB3L1 (cAMP responsive element binding protein 3 like 1): Beta Score 0.407
- CATSPERB (catsper channel auxiliary subunit beta): Beta Score 0.412
- ZZEF1 (zinc finger ZZ-type and EF-hand domain containing 1): Beta Score 0.427
- BTNL10P (butyrophilin like 10, pseudogene): Beta Score 0.429
- NF2 (NF2, moesin-ezrin-radixin like (MERLIN) tumor suppressor): Beta Score 0.432
- MED19 (mediator complex subunit 19): Beta Score 0.494
- TGM1 (transglutaminase 1): Beta Score 0.495
- ITGA2 (integrin subunit alpha 2): Beta Score 0.515
- CSDE1 (cold shock domain containing E1): Beta Score 0.518
- VAV3 (vav guanine nucleotide exchange factor 3): Beta Score 0.532
- SLC18B1 (solute carrier family 18 member B1): Beta Score 0.541
- ARID2 (AT-rich interaction domain 2): Beta Score 0.542
- PPP6R3 (protein phosphatase 6 regulatory subunit 3): Beta Score 0.57
- SMARCA4 (SWI/SNF related BAF chromatin remodeling complex subunit ATPase 4): Beta Score 0.581
- CDV3 (CDV3 homolog): Beta Score 0.643
- ATP2B1 (ATPase plasma membrane Ca2+ transporting 1): Beta Score 0.674
- DUSP6 (dual specificity phosphatase 6): Beta Score 0.68
- CTSA (cathepsin A): Beta Score 0.697
- SLC29A3 (solute carrier family 29 member 3): Beta Score 0.732
- EIF4A1 (eukaryotic translation initiation factor 4A1): Beta Score 0.846
- PTEN (phosphatase and tensin homolog): Beta Score 0.854
- NAB1 (NGFI-A binding protein 1): Beta Score 0.871
- KEAP1 (kelch like ECH associated protein 1): Beta Score 1.2
- AK2 (adenylate kinase 2): Beta Score 1.23
